Ppara KO mouse GSE6864 sample 1371
Mus musculus, Enrichr library Gene Perturbations from GEO

Study: GSE6864
Set type: genes differentially expressed after knockdown, knockout, mutation or overexpression of the named gene
Resource: http://www.ncbi.nlm.nih.gov/geo/

Up-regulated or higher (272):
Aadac, Abcd3, Abhd17a, Abhd3, Abhd6, Acaa1a, Acaa1b, Acaa2, Acad11, Acadl, Acadvl, Ace, Aco1, Acot8, Acox1, Actg1, Actg2, Ada, Adh1, Adipor2, Adtrp, Ahcyl2, Aldh1b1, Aldh3a2, Aldob,
Amy2a4, Anpep, Aqp1, Por, Arg2, Aspa, Atp5mf, Atp5pf, AW112010, AY036118, Azin1, Bpnt1, Ca4, Calr, Casp6, Casp7, Cat, Cbr1, Ccl5, Cd24a, Cd52, Cd74, Cda, Cela3b, Ces2c,
Chchd2, Chchd2l2, Chdh, Clca1, Cldn15, Clec2h, Cox5a, Cpt2, Creb3l3, Crot, Cst3, Scp2, Ctnnb1, Ctrb1, Cyb5r3, Cyp2c65, Cyp4a10, Cyp4f16, Dbi, Dbp, Ddx17, Defa-rs2, Defa24, Defa29, Defa4,
Defa5, Dhrs4, Dnase1, Ech1, Eci1, Eci2, Eef1a1, Eef1b2, Egln3, Eif4a1, Eif4a2, Enpp3, Epb41l3, Ephx2, Erbb3, Ero1a, Etfa, Etfb, Etfdh, Fabp1, Fabp2, Fbp1, Fbp2, Fmo5, Fut8,
Gdpd3, Glo1, Cycs, Gm10268, Gm10269, Gm12191, Gm12481, Gm12508, Gm13430, Gm16409, GM19420, Gm19579, GM20253, Gm4076, Gm6788, Gm7536, Gpx1, Gpx2, Gzma, Gzmb, H2-Aa, H2-Eb1, H2-Q2, H2-T13, H2ac23,
Hadha, Hadhb, Hmgcs2, Hsd17b11, Hsd17b4, Hsp90b1, Hspa5, Hspa8, Hspd1, Idh1, Igh-VJ558, Igkj1, Igkv12-46, Igkv15-103, Igkv6-20, Igkv8-30, Iglv1, Impa1, Itln1, Jchain, Kctd12, Kdelr2, Rbp2, Klf5, Lap3,
LOC100503721, LOC433053, LOC630855, Lpgat1, Lyz1, Lyz2, Maoa, Mdh1, Mdh2, Mgst1, Mme, Mmp7, Mptx1, Ms4a10, Myh9, Naip5, Nat8f4, Ncoa4-ps, Neat1, Nfe2l2, Nptn, Ogdh, Pabpc1, Pank3, Papss2,
Pbld2, Pdcl3, Pgam1, Pigr, Plin2, Pnliprp2, Ppia, Prdx1, Prr15, Prss2, Prxl2a, Psmb8, Psme2, Ptgr1, Ptprc, RAB1, Rab30, Rab9, Reg3b, Reg4, Retsat, Rfk, Rhob, Rnase4, Rpl10,
Rpl10a, Rpl12, Rpl13, Rpl14-ps1, Rpl19, Rpl23a, Rpl26, Rpl27a, Rpl28, Rpl31-ps12, Rpl31-ps17, Rpl35a, Rpl36a, Rpl37rt, Rpl39, Rpl7, Rplp0, Rplp2, Rps15, Rps15a, Rps16-ps2, Rps17, Rps2, Rps20, Rps23,
Rps25, Rps28, Rps29, Rps3a1, Rps6-ps4, Rps7, Sacm1l, Cd36, Scd2, Scin, Sco2, Sec14l2, Selenop, Sephs2, Serp1, Sfxn1, Slc13a2, Slc25a15, Slc25a20, Slc27a2, Slc27a4, Slc2a2, Slc2a5, Slc5a1, Slc5a4b,
Slc6a20a, Slc7a7, Sod1, Xdh, Sprr2a1, Sprr2a2, Srgn, Srsf1, Stard4, Stt3b, Suclg1, Susd2, Me1, Tgoln1, Tm4sf4, Tm9sf2, Tpt1, Treh, Try5, Ugt1a10, Ugt2b5, Vnn1

Down-regulated or lower (328):
1200015M12Rik 2010106E10Rik Abcb1a Abcg2 Abcg5 Abhd17c Acot9 Actn4 Akp3 Akr1a1 Akr1b7 Alad Aldh1a1 Amn Anxa13 Anxa2 Anxa4 Ap2m1 Ap2s1 Apoa1 Apoa4 Apob Apoc3 Apol9b Aprt
Arf6 Arhgdia Arhgef16 Arhgef5 Arpc2 Atp5mk Atp6ap2 Bag1 Baiap2l1 BC094435 Bkgd Bsg Calm2 Calml4 Ccl25 Cct5 Cdhr5 Cdipt Cdk11b Cdkn1a Cdkn2b Cdr2 Ceacam1 Cela2a Ces2a
Ces2e Chgb Chka Chmp2a Cideb Cirbp Ckmt1 Cldn7 Clint1 Clta Cltc Cmpk1 Cnbp Cndp2 Comt Coro2a Cox4i1 Coxfa4 Crip1 Gip Ctnna1 Ctrl Ctse Ctss Ctsz
Cubn Cyb5a Cyp27a1 Cyp2b10 Cyp3a11 Cyp3a13 Cyp3a25 Cyp4b1 Cyp4f14 Cystm1 Dazap2 Dcxr Defa-rs10 Defa31 Degs2 Dgat2 Dmbt1 Dnpep Gpt Dpp4 Dstn Efhd2 Ehd1 Eif1 Eif5
Eif6 Epcam Eps8l3 Errfi1 Ets2 Fabp6 Fcgbp Fos Fth1 G6pc1 Gabarap Gde1 Gkn1 Gkn2 Glud1 Gm5526 Gm8225 Gm9790 Gsta1 Gsta4 Gsto1 Gstp1 Guca2a Guca2b H1f0
H1f2 H2bc22 H2bc4 H3f3b Heph Herpud1 Hint1 Hkdc1 Hmgn2-ps1 Hnrnpa3 Hnrnpd Hnrnpdl Hnrnpk Hsd17b2 Idh3b Ifi27l2b Ifi30 Ifit1 Ifit3 Ifrd1 Il18 Isg15 Itpk1 Jpt1 Kdelr1
Klf4 Klk1 Krt19 Krt20 Krt8 Lad1 Lamp1 Lct Ldha Leap2 Lgals2 Lgals3 Lgals3bp Lgals4 Lgals6 Lgals9 LOC100504949 Lrrc59 Lsr Lypd8 Lypd8l Mapk13 Mapk6 MARC2 Mical1
Misp Mrfap1 Mrpl27 Mt1 Mt2 Muc13 Muc17 Myh14 Myl6 Myo15b Myo1d Myo5b Myo7b Ndufa3 Nfkbia Nherf1 Noct Nr1d1 Nt5c Nts Nucb1 Oas1a Oasl1 Oaz1-ps Odc1
Pcyt2 Pdcd6 Pde9a Pdlim1 Pepd Pgap4 Pgk1 Pglyrp1 Pgrmc1 Phgr1 Pigo Pim3 Pitpna Pkm Pla2g12b Plekhb2 Plin3 Pls1 Pmaip1 Pnp2 Pnrc1 Ppp1r14d Prap1 Prdx5 Prkcd
Prodh Prr13 Psmb7 Psmc3 Pmp22 Rab4a Rchy1 Rdh7 Reep3 Reg1 Reg3g Rhou Zfp36 Rpl13a Rpl23 Rps27l Rps27rt Rps3 Rps5 Rps8 S100a10 S100a11 S100a6 Sar1b Sat1
Sdcbp2 Sdhb Selenof Selenow Septin5 Serpinb6a Sesn1 Sgk1 Sidt2 Skil Skp1 Slc25a3 Slc25a5 Slc30a4 Slc34a2 Slc35b3 Slc39a4 Slc3a2 Slc40a1 Slc46a1 Slc51a Slc6a8 Smdt1 Smpd2 Smpdl3a
Snrpe Snx17 Snx3 Spink1 Spint1 Spint2 Sqstm1 Srp54a Srsf5 St14 Stard10 Sult1b1 Syngr2 Taldo1 Tbcb Tcim Tcn2 Tdp2 Tff1 Tff2 Tff3 Tfg Timm23 Tkt Tm4sf5
Tm6sf2 Tmed2 Tmem208 Tmem37 Tmem41a Tmem54 Tmigd1 Tmsb4x Tnip1 Tob1 Tor1aip2 Tprn Tspan13 Tuba1b Txnip Ubald2 Ubb-ps Ubc Uba52 Ugt2b34 Vamp8 Vdac2 Vti1b Wasf2 Xpnpep1
Xpnpep2 Zdhhc7 Zg16
